Set: Panobinostat Neuroblastoma 5mg-kg GSE69869
Species: Mus musculus
Database: Enrichr library RNA-Seq Disease Gene and Drug Signatures from GEO
Study: GSE69869
Set type: genes differentially expressed between conditions of a GEO RNA-seq study
Resource: http://www.ncbi.nlm.nih.gov/geo/

Up-regulated or higher (497):
Igf2r, Adamts2, Ghitm, Saa1, Gm28438, Agrn, Ssr3, Dab2, Hexa, Pltp, Epb41l2, Gsn, Adam8, Spp1, Me1, Loxl2, Hspa5, Cyp2e1, Sptlc2, Ogdh, C1qa, Anpep, Amy2a5, Tecpr1, Mapkapk2,
Bhmt, Glul, Apoa2, Psap, Myl1, Fbln2, Ctsz, Gpx1, Serpinf1, mt-Nd1, mt-Co3, Star, Efhd2, Hmox1, Tmem50b, Piezo1, Prss2, Hadhb, Abca1, Bmp1, Capns1, Pdia3, Serpinb6a, Prdx1, Col5a3,
Sat1, Nckap1l, Fga, Itih5, Txnip, Col6a1, Mup3, Thrsp, Tmbim6, Saraf, Dnm2, Lcp1, Cel, Nherf1, Gusb, Mrc1, Th, Picalm, Acadl, Ndrg2, Ctnnb1, Pdia4, P4hb, Sel1l, Ltbp3,
Plau, Cd5l, Gpd1, Dgat2, Calr, Anxa1, Pgk1, Fstl1, Itgav, Cyb5a, Mdh1, Gm29216, Frmd8, Tmem184b, Clu, Lum, Aldh1l1, Col5a2, Serpina3k, Serping1, Fnbp1, Cltc, Arhgap29, Adgre1, Ckb,
Pxn, Ahsg, Tln1, Coro1b, Canx, Cdc50a, Plcb3, Alb, Taldo1, Pea15a, Soat1, Ccnd2, Ttr, Col5a1, Mmd, Lipa, C1s1, Hba-a2, Cluh, Rpn1, Actn4, Mug1, Chp1, Akr1b7, Npc2,
Fth1, Fbn1, Iqgap1, Acta1, Plek, mt-Nd2, Cd63, Myo1c, Serpina1c, Amy2a2, Adam9, Myl12a, Jak1, Lrp1, Col4a2, Dcn, Pdxk, Msn, Acp5, Anxa6, Nabp1, Cpne3, B2m, Rab7, Apoe,
Gpx3, Gpnmb, Smg1, Tcirg1, Col14a1, Lilrb4a, Vps13c, Ptpn1, Cd248, Arpc2, Serpinh1, Hmgcs2, Plxnd1, Rab10, Cotl1, Apoc1, Atp6v0b, Ms4a7, H3f3b, Serf2, Ctsl, Cald1, Rassf4, Gnai2, Sptbn1,
Ehd2, Ctr9, S100a6, Arpc1b, Il6st, Fgg, Gns, Cst3, Igfbp4, Zcchc24, Tyrobp, Lamc1, Axl, Mrc2, Serpina1b, 6430548M08Rik, Rbp4, Saa2, Itih4, Stab1, Hsph1, Tmsb4x, Ucp2, Tgoln1, Pld3,
Map4, Anxa5, Csrp1, Steap4, mt-Nd4, Mgp, Timp3, Mgst1, Itgb5, Hsd3b1, Creg1, Tnnt3, Mfge8, Tcn2, Dynll1, C1qc, Msr1, Sqstm1, Stat3, Niban2, Ass1, Hexb, H1f2, Cd74, Mbnl2,
Gc, Kctd12, Vim, Cd9, Plg, Cd36, Prkcd, Ca3, Cyp11b1, Pbxip1, Trf, Col8a1, Ces1c, Apoa1, S100a11, H1f0, Atp6v1a, Ly6e, Calu, Myo1e, Ttn, Acta2, Igfbp7, Man2b1, Cd68,
Cyp21a1, Tpt1, Adam17, Thbs2, Adipor2, Cat, Lyz2, Ppt1, Amy2a1, Tpp1, Myh2, Gstp1, M6pr, Cela1, Litaf, Pitpna, Timp2, Plod1, Fn1, Serpine2, Mup9, Col4a1, Golgb1, C4b, Aldob,
Mmp14, Tpm2, Nptn, Acsl1, Vps35, Col1a2, Atp1a1, Calm1, Fabp4, Mcam, Rnf181, Os9, Slc1a5, Atp2a1, Mylpf, Crip1, Adam15, Sptan1, Myl6, Dbi, Mup14, Slc40a1, Plbd2, Atp2b4, Glmp,
Thbs1, Azin1, Ctsa, Cps1, Hp, Mup1, Cela2a, Chpt1, Nucb1, Selenop, Wnk1, C1qb, Ctsh, Aldh6a1, Laptm4a, Hadh, Ltbp4, Mmp12, Scp2, Col18a1, Col16a1, Mfsd12, Man2a1, Lamp2, Pnlip,
H2-K1, Lasp1, Hyou1, Grn, Nid1, Cyp11a1, Atp13a3, Cybb, Cfh, Amy2a3, C3, Laptm5, Lgals1, Amy2a4, Sipa1l2, Mpeg1, Fkbp9, Hadha, mt-Nd4l, Fcgrt, Pcx, Pikfyve, Cd81, Apob, mt-Co1,
Rnase4, Rrbp1, Col6a2, Pdia6, Cpeb4, Ccnd3, Aldh2, H2-D1, Aplp2, Des, Atg12, Col1a1, Sgpl1, Aldoa, Kif1c, Plekho2, Lpl, Chga, Phyh, Igf1, Acadm, Aebp1, Lgals3, Myh1, Ctsd,
Uggt1, Grb2, Pnliprp1, Osbpl8, Edem3, Cpd, Xpr1, Map1lc3b, Etnk1, Tgfbr1, Postn, Sdc3, Tor1aip2, Ehd4, Cpa1, Tpm1, Pttg1ip, Lama5, Bsg, Pzp2, Actn1, Pcolce, Myadm, Ftl1, Ctss,
Ctsc, Scd1, Pcyox1, Mat1a, Lgmn, Serinc3, Cpt1a, Cap1, Myl12b, Plin2, Ahnak, Aldh4a1, Bgn, Acaa2, Itga7, Rsrp1, Hpx, Dynll2, mt-Cytb, Sort1, Pde2a, Stom, Try4, Lars2, Cpb1,
Vtn, Fgb, Cfd, Elmo2, Reep5, Npc1, Ctrb1, Eln, Pygb, Adipoq, Sparc, Abhd2, Serpina1a, Sdcbp, Tgm2, Pck1, Rgs5, Acox1, Fuca1, Scarb1, Cd164, Mknk2, Cyb5r3, Cdo1, Itm2b,
Anxa2, Col6a3, Myh4, Lmna, Pnpla2, Hspa4, Nfe2l1, Gm2a, Mlec, Gas6, Slc31a1, Mup10, Clic4, Col15a1, Ctnna1, Mup7, Hspg2, Por, Atp8a1, Itm2c, Rpa1, Cavin1, Ywhab, Vcl, Gabarap,
Myh9, Arl6ip1, Atp6ap1, Prnp, Adh1, Cp, Col12a1, Col3a1, Abcb1b, Kap, Sec14l1, Pi4k2a, Ckm, Pgam1, Atp1a2, Tagln, Ptbp3, Ern1, Lamp1, Elovl5, Hsp90b1, Dag1

Down-regulated or lower (497):
6820431F20Rik, Abr, AC152063, Acin1, Adcy1, Adcyap1r1, Adgrg1, Adgrl1, Aff4, Agap1, Ago2, Agtr2, AI314180, Akap9, Anapc5, Ank3, Ankrd11, Ankrd13b, Anp32b, Anp32e, Ap3b2, Apba2, Apc, Arglu1, Arhgap11a,
Arhgap33, Arhgap36, Arhgef28, Arid1a, Arid1b, Arid2, Armcx4, Arnt2, Asxl1, Atp2a2, Atp5f1a, Atp5f1b, Atrx, Atxn2l, Bag6, Basp1, Baz1b, Bcat1, Bcl7a, Bclaf1, Bmi1, Bptf, Braf, Brd2, Brd3,
Brd4, Brd8, Brsk2, Bub1b, Bzw2, Cracd, Cacna2d1, Cad, Calm2, Caprin1, Cbx3, Cbx5, Ccar1, Ccna2, Ccnb1, Ccnd1, Cct2, Cct3, Cct5, Cct7, Cd24a, Cdc20, Cdk2ap1, Cdk4, Celf1,
Celf3, Celsr3, Cenpa, Cenpf, Cfl1, Chd3, Chd4, Chgb, Cirbp, Ckap5, Clasp1, Clpb, Cnbp, Cnot1, Cnot6, Cpsf6, Crmp1, Csde1, Csnk1e, Ctbp1, Cul1, Nopchap1, Dab2ip, Dbn1, Dchs1,
Dclk2, Dcx, Ddc, Ddx17, Ddx39b, Ddx3x, Ddx5, Ddx6, Dek, Dhx15, Dhx9, Dlk1, Dnm1, Dnmt1, Dnmt3a, Dock3, Dpysl5, Dusp8, Dut, Dync1h1, Eef1a1, Eef1a2, Eef1b2, Eef2, Eif1,
Eif3a, Eif4a1, Eif4b, Eif4g1, Eif4g2, Eif4g3, Eif4h, Eif5, Eif5a, Elavl3, Eml5, Enah, Epb41, Epb41l1, Espl1, Ewsr1, Eya1, Fam163a, Fam168b, Faxc, Fbrsl1, Fkbp4, Foxm1, Frmd4a, Frmd4b,
Fscn1, Fubp1, Fus, Gab2, Gapdh, Gars1, Gm10123, Gm10182, Gm10275, Atp6-ps, Gm13237, Gm15500, Gm21092, Gm5641, Gnas, Gnb1, Gnl3, Got2, Gprasp1, Gpsm1, Grb10, Gse1, H2az1, H3f3a, Hand2,
Hap1, Hcfc1, Hdgf, Hdgfl3, Hipk2, Hirip3, Hjurp, Hlf, Hmga1b, Hmgb1, Hmgb2, Hmgb3, Hmgn1, Hmgn2, Hnrnpa0, Hnrnpa1, Hnrnpa2b1, Hnrnpa3, Hnrnpab, Hnrnpd, Hnrnpdl, Hnrnph1, Hnrnpk, Hnrnpl, Hnrnpm,
Hnrnpr, Hnrnpu, Hnrnpul1, Hp1bp3, Hsp90aa1, Hsp90ab1, Hspd1, Huwe1, Ilf3, Incenp, Inppl1, Insm2, Isl1, Ivns1abp, Jpt1, Kcnq2, Kif11, Kif1a, Kif20a, Kif26b, Kif5c, Kifc1, Kmt2d, Kmt2e, Kpnb1,
Larp1, Ldha, Leng8, Lig1, Lmnb1, Lrba, Luc7l2, Luc7l3, Mab21l2, Macf1, Macroh2a2, Maged1, Map1b, Map4k4, Mapk6, Mapre1, Marcks, Marcksl1, Mat2a, Matr3, Maz, Mcm2, Mcm3, Mcm5, Mcm6,
Mcm7, Mex3a, Mif, Mki67, mt-Nd5, Mtcl2, Mvb12b, Mybbp1a, Myef2, Myh10, Myo5a, Myt1, Naca, Nap1l1, Nasp, Ncapd2, Ncoa6, Ncor2, Nedd4, Nefl, Nefm, Nelfcd, Nfasc, Nin, Nisch,
Nnat, Noct, Nono, Nop56, Nop58, Npm1, Nrp2, Nsd1, Nsd2, Nsg1, Nsg2, Nucks1, Nucleolin, Numa1, Nup205, Nup210, Nup62, Odc1, Pa2g4, Pabpc1, Pafah1b1, Pafah1b2, Papola, Pbrm1, Pcbp2,
Pcbp4, Pcm1, Pde3a, Peg3, Phc1, Phip, Phox2b, Pik3r1, Pkm, Plcb4, Plekha5, Pnn, Podxl2, Pogk, Polr2a, Polr2m, Ppia, Ppp2r1a, Prdx2, Prmt1, Prox1, Prpf19, Prpf8, Prrc2a, Prrc2b,
Prrc2c, Psip1, Ptbp2, Ptma, Ptov1, Ptprs, Pum1, Pum2, Rab11fip4, Racgap1, Rad21, Raf1, Ran, Rapgef1, Rapgef6, Rbbp4, Rbm25, Rbm3, Rbm33, Rbm39, Rbmx, Rcc2, Rcor2, Rpl13a, Rpl18,
Rpl18a, Rpl19, Rpl3, Rpl3-ps1, Rpl32, Rpl4, Rpl6, Rpl7a, Rpl8, Rplp0, Rps11, Rps18, Rps26, Rps27a, Rps3, Rps3a2, Rps4x, Rps5, Rps6, Rps8, Rpsa, Rrm1, Rrm2, Rsl1d1, Rtl1,
Rtn1, Safb, Satb1, Sbk1, Scaf11, Serbp1, Set, Setd1a, Setd7, Sf1, Sf3b1, Sf3b2, Sf3b3, Sfpq, Sinhcaf, Slc38a1, Slc38a2, Slc38a6, Slc7a1, Slc7a14, Slit2, Smarca4, Smarcc1, Smarcc2, Smarce1,
Smc1a, Smc2, Smc4, Snap25, Snrnp200, Snrnp70, Son, Sox11, Spag5, Spin1, Spock1, Spock2, Sptbn2, Srcap, Srek1, Srrm2, Srsf1, Srsf2, Srsf3, Srsf6, Srsf7, Ssrp1, St8sia1, Stmn1, Stmn2,
Stox2, Strn4, Sumo3, Supt16, Sv2c, Syncrip, Syt11, Sytl4, Tacc2, Tanc2, Tardbp, Tcerg1, Tcf3, Tcf4, Tcp1, Tet3, Tfap2b, Tfdp1, Thrap3, Tia1, Timeless, Tkt, Tmem132a, Tmpo, Tnks2,
Tnpo1, Top2a, Top2b, Topbp1, Tox3, Tra2b, Trim28, Trio, Tro, Trrap, Ttc3, Ttyh3, Tub, Tuba1a, Tuba1b, Tubb5, Tubb2b, Tubb3, Tubb4b, Tulp4, Txnrd1, U2af2, Ubb, Ube2i, Ubr5,
Ubtf, Uchl1, Uck2, Usp22, Vars1, Vcp, Wdr6, Xpo1, Ybx1, Ywhae, Ywhaz, Zbtb20, Zbtb38, Zc3h4, Zc3h7b, Zcchc14, Zdbf2, Zfp512b, Zfp704, Zfp91, Zmiz1, Zwint
